GSE101546_3_v_4_setdb1_mouse
Mus musculus (genes given as human orthologs), Harmonizome dataset RummaGEO Gene Perturbation Signatures

rnaseq naives wt lymphocytes number culture days 0 strain c57bl/6 setdb1+/+ spleen cd4+ cells vs rnaseq th2 th1 setdb1 ko lymphocytes cultured pro differentiation signals number culture days 2 strain c57bl/6 / spleen cd4+ cells (RummaGEO, )

Study: GSE101546
Link: https://rummageo.com/term-search?q=GSE101546
Set type: gene perturbation
Association: gene-gene perturbation associations by differential expression of genes across RNA-seq samples from NCBI GEO
Measurement: gene expression by RNA-seq

Increased expression (1300):
CEBPD, PRRG4, PRDM1, CCNF, SLC39A6, SOCS2, SBNO2, ALAS1, WNT10B, FLVCR1, HBEGF, SND1, DENND3, PSMC6, ADCY4, HK1, PKP4, CLCN5, ATOSB, REEP3, ELL2, H1-0, SDF4, ZDHHC21, MOGS,
UBA1, CCNB2, FBXW8, CKS1B, EME1, H2AC20, SCIN, HROB, CRYBG1, VCL, TNFSF10, RRP1B, GSR, CEP290, GPT2, FCHO1, ACOT7, TBL2, NOTCH2, PDK3, ZEB2, HEMK1, LPXN, ABHD17C, PTPN23,
CNDP2, NUSAP1, TSPAN6, NF1, CYSLTR2, CIP2A, NUPR1, LDHA, AMPD2, LAP3, SPHK1, PTPRS, CTC1, PTPN13, TMEM237, COPS4, MRPL45, ITPRIPL2, RAD51, CDCA8, DCTN2, GALNT3, CST7, OAF, DDIAS,
STAG3, TNIP2, VPS54, SLC39A8, ERO1A, GCNT2, GZMB, FAM107B, FANCD2, CHST11, TXN, TENT5A, ZC3H7B, CCNG1, NLGN2, SPRY1, ENDOD1, PRNP, DMWD, PROCR, ADAM9, CENPE, PLOD2, MKI67, CEP85L,
CTTN, XRCC2, CLIC4, RNH1, ICAM1, CCRL2, SCO1, C1QTNF12, NRN1, CRTAP, TBKBP1, NIBAN1, MCM7, PUS10, GSTT1, CHAF1B, KNSTRN, CEP170, TRAF6, DCLK2, PICALM, VEGFA, PFKL, ADAM15, TMEM163,
SRM, PRKCSH, BLTP3A, RFC3, SLC39A4, IL2RA, ALAD, CEP55, GTSE1, TTF2, ZNF367, TIMM50, AIG1, PSMC1, EPRS1, INPPL1, CHTF18, TUBE1, EGLN3, GPLD1, CKS2, SDCBP2, RBBP8, CHST2, FES,
TOP2A, PASK, FHL3, SNAI3, POLD3, DLGAP5, TPST1, MPHOSPH6, ABI2, HYOU1, MXD1, SWAP70, SNX9, TNFRSF8, GARIN3, GARS1, BEX2, GLIPR2, FBXO30, SLC66A2, KIF15, BATF3, SLC16A1, AKR1E2, H3-4,
HDLBP, SHMT1, LUZP1, TEDC1, HSD17B7, RFC2, TFDP1, MIS18BP1, CASS4, TIGIT, S100A10, STX11, SV2C, CLSTN1, PGK1, DSN1, AK2, CCDC50, C9orf152, TGFB1, B9D1, LSS, DHCR24, HIP1R, TMEM97,
RAD50, PACSIN2, SLC2A1, NEMP1, TOMM40, LRRFIP2, CCNA2, SKA1, BHLHE40, GYS1, XPOT, LMNB1, IL19, PCLAF, DNAJB11, PFKP, B4GALT5, H3C13, DENND4A, HMGCR, MTHFD1L, FEN1, DUT, EML2, IL21,
PIN1, F2R, NMRAL1, NPEPPS, SERPINE2, CEP170B, RACGAP1, SCCPDH, ATG9B, PRDX2, EIF3L, SHMT2, KIF22, PIM1, PLA2G12A, MIF, GABARAPL1, EIF6, BUB1, MCM5, CTSZ, LMAN1, PRELID2, HMMR, APAF1,
CD81, PAXBP1, CDK2AP1, TACC3, CORO2A, BCAT1, ATF4, ALMS1, CD44, ITPRIPL1, APOBEC3H, SMARCB1, THOP1, SIK3, MELK, ETFB, STX12, CCT7, SEPTIN11, FSD1L, CEBPB, HSPA4, PCK2, LAMA5, TIMM17A,
PDPN, PDCD1LG2, TBCD, TEX15, WDR62, EIF4EBP1, GLRX, TP53I11, KIF20B, ZSWIM4, PIEZO1, POLQ, IRAK2, NUDCD1, CISH, TWSG1, POLE, FLOT1, SSR3, ZNF219, CENPS, NAA20, MVB12A, FBLN1, RMDN3,
DHX58, TMBIM1, ZFTA, CTNNA1, CASP3, SLC7A5, MBD1, DRC9, CCL1, HAUS5, AGPAT5, HAX1, CCNB1, KCNK5, NACC1, MOV10, ARHGAP19, GLB1, MAP2K2, POLH, GPRIN3, NOC4L, UQCRQ, GLS2, BSPRY,
SELENOI, FNDC9, TTC39B, SPTBN2, TBX21, TNFSF14, ATP6V1A, MDM2, TGM2, GADD45G, CARS1, LTA, DCUN1D3, ZMAT3, FASLG, TFRC, CPD, IL15RA, ADAM8, SOAT2, PARP9, TRIM24, CENPB, H2AC25, FANCA,
C2CD2L, ATF6, MYO1G, ITGAV, SELENOM, PRXL2A, INPP5B, NUDT2, YBX3, CLTC, SYNGR2, FASN, IPO7, ASPH, LAG3, BCL2L2, CA5B, PSMB5, CREB3L2, TNFRSF19, IER3, MAPKAPK2, E2F3, ADAM19, SLC38A1,
MTCH1, CENPF, ODC1, CCR8, LRP5, UBALD2, GEMIN8, KRT16, PGM1, VCAN, PTPRJ, RILPL2, AMMECR1, YARS1, PRPF19, S100A4, GRAMD1B, MYO5A, KLF6, S100A6, DAB2IP, CMPK2, BCL3, HAVCR2, ATAD5,
NFIL3, MCF2L, TRIB3, SLC39A14, CELA1, KIF18A, CLASP1, RAMP3, MID1IP1, PTPN4, UHRF1, SMIM3, ANXA2, HSF2, EHD4, GALK1, CKB, IKZF4, MORF4L2, ZNF382, LDAF1, KIF3A, RYK, CD200, ALYREF,
MAPK6, GPR68, GFI1, GOT1, NFATC2, SGO1, DDX39A, CHMP4B, C6orf89, IGSF8, LGALS7, UBE2L6, TASL, PTGIR, PLCB4, ZAP70, HIPK2, RRBP1, SMPD4, POLA1, ST6GALNAC4, TIPIN, ZBTB32, PSMC4, SAP30,
PPA1, NDC80, IL24, MOCOS, RAB39B, GALE, IPO5, SLC43A3, NFKB2, ETV6, MFSD2A, SPP1, MASTL, SURF4, CD274, PNP, ST6GALNAC6, RPN2, GSN, WARS1, PPIL1, MYO1F, H2AX, AREG, FBXW9,
PSMB4, MYO1C, BRCA1, AGPAT4, VMP1, PAK6, MARCKS, SLAMF1, CENPN, FNIP2, B4GALNT4, VIM, TRIM28, TRPS1, SRXN1, CD320, NIBAN2, EHBP1L1, BAK1, XPNPEP1, DNA2, MYBL2, OGFR, SLC25A4, BRIP1,
HMGN3, CCNE2, UPP1, GPD2, MAP3K20, ANXA7, NUP133, SYTL3, MCM10, CRMP1, SPECC1, BBS12, RAPH1, SSR1, SEMA7A, CDK1, PTPN9, SDC3, STK39, IGF2BP3, CDCA7, OAS3, PEX14, RABGAP1L, PTPN3,
H1-1, STIL, MED7, TRIM46, SLC16A3, PDIA3, PTH, RUNX2, RESF1, KSR1, SEC13, ETV5, SEPTIN8, CASKIN2, P4HB, CAPN2, FPGS, RRM2, LMAN2, SCARB1, AKAP1, CDC20, IL13, ZWILCH, CNTLN,
ATXN1, NABP1, PPP1R16A, CHAF1A, NCAPD2, AXL, CHCHD10, CHM, TPI1, TNFRSF18, MAP2K1, ATP5IF1, NFAT5, RNF216, PLK1, TMEM132A, FERMT3, RRM1, NCAPH, TRERF1, SRGN, GMNN, SEC24D, TARS1, PTPN7,
SLC19A2, CDK6, ALG9, UBD, ALDH18A1, PALB2, ERCC6L, AHI1, DDX20, KIF13A, SLC12A2, SETDB1, TMEM165, PFAS, SEC23B, SPC25, NDE1, SYNE3, CCHCR1, PCYT1A, ENKD1, DIAPH3, EPN2, NUP155, HSPD1,
ANXA1, RHBDF2, PHGDH, PSMD6, ORC1, ARHGAP21, DUSP4, TMEM67, SMC2, HTRA2, CSRNP1, SLC30A4, CAPG, OSM, GCAT, PPP5C, MAGED2, TG, MINDY3, PBK, ACSL4, ADRM1, CIBAR1, CCR2, PPME1,
TOM1L2, GEN1, PRELID1, DHFR, ADAP1, GOT2, ITPR1, NUF2, CDC27, IQGAP3, TNFRSF9, NAMPT, CA12, EFNA5, PLIN3, ADORA2B, EIF4H, NKAIN1, AKT1, C18orf54, NCAPG, FBXO48, CCZ1, ITGB1, RGS12,
ASNS, FNDC3A, GSTO1, NUCB2, IRF4, TAX1BP1, SMTN, NDC1, IFT57, IPO4, GINS3, ELP5, AGO2, TSPAN3, KNL1, GADD45B, RGS1, GNAI1, KCTD9, GPAT3, HIP1, MANF, TAGLN2, HSPA5, KDM2B,
RECQL4, ATF3, NUDT5, NR4A3, CYSLTR1, BAZ1A, SPRED1, FRMD4B, ACY3, WWP1, EBI3, BCL2L1, TWIST1, EXO1, DUSP3, UBE2V1, ASF1B, NDFIP1, SGO2, PODNL1, VASH1, MAP4, GFOD1, UCHL1, PSMD8,
INHA, RIOK1, TNFSF4, TRAFD1, CLDND1, SEPHS2, CD82, PIK3AP1, TNP2, EEA1, JAK2, ELOA, DST, GABRR1, RCC1, ASB2, TM7SF3, PHLDA3, ATP5F1B, ASS1, TTC39C, ACTG1, H3C1, SLC3A2, MT3,
ANO7, RFWD3, EIF2AK2, PIERCE1, SMARCA4, MAP7D1, OPTN, LRP8, ETF1, BMPR1A, KIF23, PIDD1, MAF, HK2, ITGB5, PSAT1, PRR13, ACOT11, SLC1A4, PIWIL2, SLC4A11, ERN1, SLC25A13, LONP1, AURKA,
CDK8, CUEDC2, SLCO4A1, IFI27L2, OSBPL3, RFC5, STK40, TPX2, GNG2, PSMA5, HELLS, ARMCX4, SESN2, MAFG, FOXK2, CLDN12, SH3RF1, TBC1D19, CEP89, LGALS1, GPA33, LAMC1, ARL14EP, NFKB1, CCDC102A,
CHD7, LPGAT1, BST2, FAM20A, PSMC3, JCAD, ECPAS, RIOK3, IMPA2, NSD2, DTL, TOPBP1, SH2D5, ALDH7A1, CDCA2, MAP2, CRABP2, WDR1, ESCO2, PREP, TSPAN31, FIGNL1, CKAP2L, PLXNC1, IRF8,
EIF4A1, ANXA4, KDELR2, STARD9, PTGER2, IRAG2, POLD1, TRIP10, MAP3K8, IL18RAP, GLDC, EIF5A, NTS, RALGDS, IL12RB1, RBPJ, SLX9, NDRG1, CCNE1, BMP2, GNPTAB, STAT2, VAV2, MAPKAPK3, PRELID3B,
CKAP2, EMP1, CDC25A, GRN, TRAIP, NOP9, SLC66A3, ANKRD52, BABAM2, PGAM1, NCKAP1, PHLDB1, CS, ICOS, NSL1, CDC25C, SERPINE1, GGTA1, STMN1, NCAPG2, BRCA2, PSMD13, MCM6, CDCA3, NETO2,
COL18A1, POLR2C, ESD, HSPA4L, WDHD1, TSPAN4, IL4, KPNA2, ENTPD7, ERGIC1, LARP1, MAD2L1, SOCS1, FURIN, HMOX1, YES1, ORC6, ZGRF1, FBXL19, TUBB4B, FABP5, IL10RA, GPR65, DDB1, PPP1R3B,
DDX28, DIP2A, ACSL5, DEPDC1, TRPM4, LMBRD2, NUCB1, CDC34, CKAP5, SQLE, SACK1G, SSR2, IL23A, CHSY1, RAP2A, SLBP, TBC1D9B, CDCA5, STC2, TYMS, ABCC1, BLM, IL3, KIF20A, AHCY,
ATP2B4, EDEM1, PSPH, PRRC1, CPSF2, ASPM, SDF2L1, ADARB1, RSL1D1, SLC75A1, TOR1AIP1, HSPA9, KIF18B, CDC42BPB, PPFIBP1, UCK2, FKBP5, H2AC1, PRDX4, ELOVL6, CALM3, RAI14, C11orf24, FAM20B, PIGG,
MTBP, SPC24, CMTR1, PSMA1, MCM3, LIF, TEX2, ALCAM, GALNS, TMEM109, SIVA1, BIRC5, TPM4, CENPH, SMO, PHACTR2, PRR11, GDE1, POGLUT3, PPP2R1A, DUSP22, MOB1B, PMAIP1, SPDL1, DUSP5,
GTF2F1, CCN3, TRIP13, CYP11A1, SLC12A4, SERHL2, HNRNPLL, IFIH1, INHBA, DIP2C, KIAA1191, HRAS, RPN1, AEBP2, ARHGAP11A, CCDC14, SIL1, TRAF1, IL2RB, SLA, CUL7, NR4A2, OIP5, MTHFD2, VDAC1,
PAFAH1B2, PTPRK, H1-5, HMGB3, LARP1B, DENND5A, GNAL, MPP2, GAS2L3, CYFIP1, ZDHHC2, AARS1, RAD54L, ACACA, DEF8, WDFY1, SLC2A6, EHD1, SUV39H2, POLK, NUP93, MDFIC, ZMYND19, CINP, LPP,
PLEK, ELMO2, GZMA, RAD23B, EPCIP, SLC4A7, CXCR6, IRF5, LGALS3BP, GOLT1B, CRELD2, MCOLN2, KNTC1, CCP110, PDGFA, LIN54, CHEK1, BATF, DSTN, JAK3, TJP2, PDIA6, TBC1D31, EPOP, MSTO1,
CENPK, TDRD7, XBP1, CD83, ARHGAP18, NCF1, ZNF711, PDIA4, METAP1, MYO10, ATP2A2, LIG1, PLK3, STK35, CASP6, ACADM, BASP1, HIF1A, VARS1, SCPEP1, AMOTL1, SLC7A1, FARP1, MAP2K3, MMS22L,
TFG, AACS, PLK2, POC1A, GPR55, BARD1, EIF3D, UBE2S, INCENP, CYP51A1, CDC42BPA, RNF157, PSRC1, MICAL1, SKA3, MTNR1B, HOOK2, PPP3CC, LRFN4, HEG1, CAD, CD24, CENPU, GCK, ATAD2,
STAT5A, GGT7, PAWR, LRRC41, PLP2, CARHSP1, FOSL2, RAD51AP1, ACO2, IL12RB2, ULBP1, LXN, TANC2, CBR3, TKT, RAB8B, MCM8, FOXRED2, GAPDH, ECT2, CLSPN, RHOQ, DUSP16, H2AC4, PSMD1,
TUBB6, GPM6B, SEPTIN5, DDOST, NEK2, TK1, MYO5B, NUP62, GLUD1, FDPS, PARP12, RO60, ALDOA, FDFT1, VCP, NEDD4, GNB5, SANBR, IDI1, NICOL1, PRC1, MLKL, GLA, TMEM140, UMPS,
CDC45, DUS2, STK32C, NPLOC4, ALS2, MXI1, GMPPB, LAMP2, OCSTAMP, HAUS4, ZC3H12C, PLK4, SMOX, ENOX2, JDP2, ESPL1, RNF19B, PLAGL2, RNF149, SH3BP2, REPIN1, IL1A, HMGA1, GJA1, AHNAK,
CDV3, ARHGDIG, BNIP5, PHLPP2, PLIN2, TNFSF11, PIM3, NEK6, ADPRM, HSPA13, PSMD5, PDCD1, FBXO5, TSFM, PCM1, BNIP3, UNC119B, ABCA1, PLOD3, AJUBA, PHF19, RNPEP, BSG, CEMIP2, STON2,
KIF14, CCR4, EDEM2, C3orf18, LRRC59, ENTPD1, SARS1, WEE1, YIF1B, MGAT1, ASL, TNFRSF4, LRRC8B, PHLDA1, ITGA3, PPP1R14B, TCP1, HARS1, NEB, CSF1, E2F8, TDRKH, TMEM184B, ACADL, ANGPTL2,
AURKB, PLCB3, MARS1, H1-10, HASPIN, ARFGAP3, BUB1B, FOXM1, RAB11FIP1, PRIM1, TNFSF8, CIT, SYCE2, H1-4, MVP, UBE2C, CDC6, TAF1D, CDKN2B, IL10, PHF10, SDC4, TXNRD1, HSD17B12, SOWAHC,
MYH10, ARHGEF12, CENPA, SLC7A3, RGS16, SPAG5, KIF11, FAM216A, SSX2IP, ATP10A, NPHP1, CALR, FKBP1A, CTLA4, UBL3, NEDD1, EAF1, NOCT, CHAC1, ATP5MC1, SMYD2, KIF4A, ADSL, KCTD17, CABIN1,
PROS1, TBC1D10B, KIF2C, EVI5, MGLL, PMEPA1, C9orf72, MCUB, TMEM205, NCS1, CREM, PRIM2, PLAC8, PKM, ARID3A, METRNL, LMNA, TIAM1, BEND4, TMEM106A, ANLN, TXNL1, SUSD3, CASTOR1, LGALS3,
CFAP53, GINS2, POP1, PI4K2B, RUFY3, NOTCH1, BAG2, PPP2R3A, SUB1, LITAF, DDT, SESTD1, POLA2, SPINT1, CRYBG3, GPR171, DDX24, UBE2O, C21orf91, S100A1, CLEC2L, HOPX, TUBA1C, RXRA, MX1

Decreased expression (959):
METTL8, FOXO1, RGMB, RALGPS2, GUCY1A1, ZNF879, C10orf143, EMID1, TMEM191C, PLEKHA7, SAYSD1, ZBTB18, LYPD6B, PDRG1, PRRT4, SNX14, HERC3, TPGS2, DGKA, TMEM123, LSP1, HID1, RPGRIP1, TMEM63A, ZNF277,
ELOVL7, RNASE6, ACAD10, NUDT18, SAP25, CARD11, SCG5, FNDC1, PCMTD2, AKT3, SUN2, ARSK, C3orf62, BCL7A, CALHM6, HECA, TNN, RASSF2, PDE6D, RUNDC3B, ABHD15, PHF21A, GP1BA, PTPN12, SPTSSA,
ELK4, TRAT1, TIPE1, DOCK4, COL23A1, N4BP2, CCDC30, SPACA1, STK38, STK10, SAG, LAX1, TLK1, SEC22C, GRIP2, ACTN2, PLAT, DBX1, ST6GAL1, ALDH8A1, LIPA, DIPK1A, SMAD4, GALNT9, WFIKKN2,
ZFP14, C4orf50, C19orf38, MPPE1, KDSR, NDUFB2, OVGP1, NFAM1, IRGC, IL6R, ADAM22, STK17B, APBB1IP, DVL2, KBTBD3, ZFP36L2, NAAA, CNKSR3, NCMAP, PATJ, SNAPC5, SHE, FOXP3, PDLIM5, NME3,
LPAR6, PGM2L1, ASB13, VAMP5, GALNT10, TNRC6C, WDR41, KBTBD11, UBE2K, SLC60A1, TNFRSF25, KLF13, PPP2R5A, FAM3C, ATP8A2, RAB3IP, CCDC141, GUCY1B1, RFTN2, CDADC1, ARRB1, ARHGAP45, TSC22D3, CREB1, MPP1,
ATP11B, FMO1, DAPK1, ARHGAP42, DNAJC28, NFATC3, CCDC91, WDR97, GLCCI1, AKAP8L, MOB3B, ST8SIA1, TLE4, CORIN, TMEM233, FBXW4, TMCC3, NACC2, KLF3, CXCR5, ARMC3, IKBKE, RPL23, PTEN, TRPM1,
UGCG, GUCA1B, DGUOK, PDLIM4, ACP5, NSG2, ZBTB37, PITPNC1, SCML4, RBM38, SEPTIN6, ORAI2, MYL12B, SGPP1, PRRT1, RASGRP1, ZDHHC15, APP, CD72, RERE, KLHL24, SMPDL3A, ZBTB20, FSD2, LYSMD1,
IGSF23, MTURN, ADAMTSL2, BMAL1, NXPE3, TRAF5, TMEM71, PIK3R5, QPCT, ENTREP3, RAP2B, IGFBP4, HSPA12A, PPP1R13B, CHDH, IDH2, SLC27A5, FGFBP3, NCK1, ARHGAP15, GIMAP8, USP28, ICA1L, SEPTIN1, CYTH3,
TAF7, MYBPC3, DHX40, ESYT2, BEND5, ZSCAN30, FRAT1, SERPINF2, ARHGDIB, PLP1, NIN, HLCS, CD55, GGT1, STAMBPL1, LBH, AFP, SELL, ITGA4, PDK1, JMY, MBP, TLR1, PRXL2C, ABLIM1,
VAMP1, HRH2, ITPKB, ACTR6, SARAF, CBX7, TDRP, RAPGEF6, PRG4, RARRES2, CAPN3, PPP1CB, ZNF831, SLC9A3, BACH2, SAMD9L, ZSCAN26, STX4, ARHGEF1, NFE2L2, NPS, ARMCX2, POLR3GL, SLC4A10, FRY,
ARHGEF18, ITGB7, SHLD1, ETV3, HS6ST1, ZNF606, ID3, ZNF318, KCNH2, NTM, RHOH, IQCN, ZFP36L1, RAB6B, WSCD2, TFCP2, TXK, PET117, MMAA, TECPR1, GPR83, CLCN4, PDE2A, FOXN3, SNRK,
RNF122, FGF13, FOS, OPRM1, CDH5, TZMP1, CYTH1, XYLT2, ASCL3, ZHX2, POU6F1, EMC9, PRKCB, EBAG9, SLC25A23, LATS2, SLC35A5, OXR1, RPS23, CD226, SQOR, KMT5B, VSIR, ABCG1, CCDC125,
PTPN18, C3orf70, TLR6, SIT1, MYLIP, KYAT1, HPGDS, GRAMD2B, LRRC1, EXT1, EID1, IFIT2, RPL37A, DRC1, PRICKLE2, TEX26, LDLRAP1, UBE2D1, DCUN1D4, CCDC9, GPR173, KLF12, CCDC152, NKX2-8, ART4,
GLRX2, DMAC2, FAM117B, SLC9A9, RNF144A, TRAF3IP3, KLHDC1, RNF38, CHD3, HSPBAP1, CLDN10, MYCBP2, PNRC1, IKBKB, GLIS3, C2CD4C, ZMYND11, BANK1, RRAGB, DCP1B, RFX3, GPRC5B, TAF13, ACYP1, CD2AP,
IMPG2, TGFB1I1, SLC14A1, HIBCH, RASA3, CARNS1, SMURF2, LRRC3B, EXOSC6, NR2E3, PACSIN1, FUT8, KDM7A, FAM53B, PLCXD2, TIMP2, DAND5, COX7A2L, SERPINI1, PLEKHG2, NARF, NDRG3, IFNGR2, MYL11, NHSL1,
IL7R, PRRG1, MOB3C, PPM1K, HNRNPH3, FRAT2, MATK, SNX29, FYB1, VPS13C, HLA-DOB, CRACR2A, KIZ, ZPBP, MITD1, MCOLN3, ANKMY2, GRK6, DNAJC6, ACBD5, SCAPER, IBSP, PIK3R1, TSPYL4, FBXO32,
ST8SIA6, SORL1, IL18R1, NUDT16, KAT6B, PAQR7, TRIB2, RTN4RL1, SLC49A4, CDH24, SELE, NUDT6, PPM1H, CDKN1B, CDK19, ACOT6, NUDT15, DAPL1, RPS6KA2, AXIN2, PDCD4, FHIP1B, B3GALT4, OTULINL, C19orf33,
EVL, MIPOL1, ZNF354C, PRKCZ, HOXC4, CFAP74, CRLF3, ACSS2, CD96, OTUD1, MAN1C1, FAM219B, KCNMB4, TRIM60, LBX1, LEF1, TMEM42, NT5E, CPNE8-AS1, UNC5CL, CPA3, JAKMIP1, SH3PXD2A, NIM1K, RNF167,
FPR1, RPS28, ARHGAP25, PLEKHA1, ZSCAN2, PALM3, GALNT6, STIM1, BCL11B, HSD11B1, DZIP1, CTSS, SENP7, SBK1, FAM222A, EFR3A, EARS2, CTSO, ARL4C, B3GNT5, TMEM87B, SP100, C2orf42, SH3BP5, UBE2H,
DTNB, SNTB1, ZNF644, UQCRH, SP3, RPL13A, IDUA, CRTAM, TTC28, PRKCQ, SMAD7, LIMD2, DSE, BLOC1S1, KIF21B, ANTXR2, PLCB2, DGKD, FER1L5, RNF43, ENPP5, TBC1D16, TCF7, TCP11L2, MTSS1,
TLR7, QSER1, REEP6, RNF32, TACC1, CNGA1, PNRC2, AMPD1, UBALD1, NMNAT3, EPB41L1, CD27, SIRAL2, CCDC27, ARHGAP29, RNF2, G6PC2, HDHD5, SAP18, SMARCA2, ARHGAP20, CHD6, ZNRF2, MXD4, ADD3,
TMEM268, SIAH1, MGST2, TULP2, COTL1, BBS9, SSH2, MIP, SGK3, PNPLA7, GPD1L, SLC26A11, NMNAT2, ATP1B1, XRCC4, SH3KBP1, RASGRP2, IL27RA, TRPT1, AS3MT, ZFP36, SH2D4B, SLC17A5, DDX5, VANGL2,
FXYD2, SPATA31F1, RBBP8NL, PIK3IP1, TCF20, DNTT, METTL23, CLCF1, KCNIP2, DDB2, RASA2, HOXA7, CREBL2, MOGAT1, RAPGEF4, C1orf35, CYP39A1, ANKRD12, CAP2, ACTA2, BBOF1, CYRIA, RNF166, CTSE, SLC5A11,
THAP3, KIF1B, CD9, PROP1, LARS2, ATP6V1H, SNX30, TOP2B, NBDY, VIPR1, CD180, TMEM108, CHPT1, CARD6, ITPR3, DNAJB9, BPGM, PECAM1, PRKACB, PPCDC, SOX4, TBCA, GIMAP4, MACROD1, TSHB,
RPS27A, AMIGO2, RTN1, HSD17B8, FADS6, SCP2, TSPAN9, GPRASP1, SLC12A7, PINK1, HSD17B11, LTB, HBP1, CREBRF, TMEM154, SLC12A6, PMEL, DENND6A, SLC16A5, IKZF1, SARDH, PAQR8, GATA1, TMIE, RIPOR2,
GGT5, PARP6, ADH1C, TUT4, NSA2, LHX9, ATP8A1, EML5, PDE3B, SLAMF6, RPS24, FGD3, KLF7, TAGAP, DTX4, ZDHHC20, SORBS1, SPINK8, IL17RA, LRRC75B, SLC10A1, ZNF454, AP3M2, CRYL1, GRAP2,
PIGV, BTG2, PARP8, ATP1B3, CHN2, MAST4, KCNH6, MAPK8, PHF14, ACP3, KCNA2, TMEM121B, ARHGAP5, HMG20A, CYB561D1, GUCD1, PCED1B, ZSCAN10, IL36R, JAK1, LMO4, HVCN1, N4BP2L1, PUS3, FAM50A,
COMMD8, SPICE1, KIAA0040, ZCCHC12, SLC43A2, RAB11FIP2, BRDT, GIMAP1, KSR2, ARHGEF4, RPL17, ABTB3, ARHGEF3, MEX3B, TDRD5, PEX11G, RASGRF2, UVSSA, TXNIP, FOXP1, DMBT1, SLC25A45, KLHL3, NEURL3, TTC3,
FILIP1L, FAM168B, PLA2G1B, PBXIP1, C12orf57, SPATA2L, ZNF260, ZNF652, MAP3K9, GAPT, IRAG1, C4orf33, C22orf39, RFLNB, CETN3, PYROXD2, RGS10, CD84, CDC42SE2, C17orf107, RAB37, CD86, EPHX1, KIAA1328, NEDD4L,
PRKD3, TBXA2R, PAG1, GABRB1, XPC, SIDT1, ACVR1B, KRABD3, PGLYRP2, IFT80, ATP2A3, SMUG1, PPDPF, LONP2, SSBP2, WNT8A, IL34, IL6ST, EGFL8, CCR9, RELT, CUL9, CLK1, LENG9, HSDL1,
MBLAC2, CD8B, CA11, MEF2D, MSN, CD7, SMC6, CYP2S1, CCDC171, LRIG1, ETS1, TK2, KIFC2, PCMTD1, MSRB2, DPP4, DBP, OSBPL5, GALNT16, GALNT11, CREG1, KLHL42, NR1D2, KCNJ16, ACOT13,
POU2AF1, SKAP1, CCPG1, CCM2, PELI1, ALS2CL, SLPI, ELAC1, ALKBH4, BOLL, THUMPD2, SCRN3, USE1, KLHL5, CEP164, ECI1, PIP4K2A, CD1D, TRIR, EEIG1, USP3, ELF2, EHD3, PGPEP1L, ACER2,
KLF2, POLG2, UTRN, EPHB6, RGL2, RCBTB1, TSPAN32, DRC3, ARSB, PXYLP1, IPCEF1, DOCK11, SESN1, TET1, SRSF5, CBR1, VMAC, BCL9L, RAMP1, PWWP2A, TSLIG3C, NIPAL1, METTL27, AMPD3, ACSS1,
RASSF3, RNF146, ITM2A, TRIM65, YPEL3, INPP4B, ARL5C, ADRB2, HYPK, SELENOP, PPP1R15A, ITGAM, ABCC5, FAM78A, NACAD, YAE1, CCDC126, ADGRE5, CACNA2D4, DTX1, THAP2, GGCT, ASAP1, PCNX2, S1PR1,
GAB3, NCOA2, ENTPD5, APPL2, SIKE1, CD3D, FCGRT, CPNE8, EPSTI1, ARHGAP31, SLC25A27, GLI2, TMEM156, SP4, TMEM9, PDLIM1, PIK3R3, METTL9, ITGA6, TTYH3, ELF1, GIGYF2, SMAD5, SESN3, G0S2,
RRM2B, PACS1, HACE1, PCDHA6, CTSW, RHOBTB2, TMSB10, CCDC154, SRSF12, ACSF2, TGFBR2, HCST, STARD5, ZNF12, ST6GALNAC3, DYRK2, XKRX, FMO5, ZNF395, SYNE1, PNMA8C, CD101, DEMA1, BZW2, TMX4,
PSD3, ARHGAP4, SPATS2L, MKKS, AKAP8, CD3E, NCKAP5L, TANC1, GPR37, CARD9, INPP5F, THRA, ICAM2, CEP97, RCBTB2, CALCOCO1, KLHL6, PTPRA, GABRR2, SNN, CHST10, ATP8B4, AFF3, SEC31B, TTC38,
LY9, FYN, TNFRSF1A, ACVRL1, SGK1, ALDH6A1, PAIP2, BFAR, ESR1, SORCS2, STK4, F2RL1, TBC1D4, ZBTB4, BPHL, SKP1, LRRC23, GRAMD4, TNIK, ACTN1, EYA2, MACIR, NOD1, SUSD4, DUSP1,
ITGB3BP, SPATA1, ZFYVE28, PRDM2, EPS8L1, IL16, ARHGEF11, DEGS2, CCDC82
